Organism: Homo sapiens
Source: Harmonizome dataset CMAP Signatures of Differentially Expressed Genes for Small Molecules
Set type: small molecule perturbation
Association: gene-small molecule associations by differential expression of gene following small molecule perturbation
Measurement: gene expression by microarray

Increased expression (99):
AAGAB, ACACB, ACOX2, ADAM3A, AGAP2, AGRP, AKR1C4, ALB, ALPK1, APOL6, BCL11A, BCORL1, CALD1, CALML3, CD101, CDH2, CEACAM1, CEACAM3, CIITA, CRISP2, CYRIB, DMP1, DTX2, ELOVL2, ERG28,
F5, FAIM2, FBLN1, FGF6, FLT3LG, FSCN1, GBP1, GTF2H3, GUCY1A2, HLA-DPA1, HS3ST2, HTR1D, IFI27, IFI6, IFIT1, ITPR3, IZUMO4, KCNA5, KLK13, LAMB4, LEF1, LOC79999, LRRC37BP1, LUZP4, MAGEC3,
MBD2, MED18, MED25, MID1, MPZ, MSR1, MUC5B, NTNG1, NUP88, OAS1, OMD, OPRPN, PADI4, PAK4, PCDHGA11, PCDHGB6, PCNX1, PDAP1, PDE4A, PLEKHS1, PML, PODNL1, PTPN1, RABGAP1, RAC2,
RALGPS2, RBM26, RERE, RPL35A, SDHD, SIPA1, SOX21, SPIB, SPN, SPOCK3, SPTLC3, STAG3L1, SWAP70, TAGLN3, TBX6, TEP1, TMPRSS4, TNFRSF9, TNFSF10, TRPM3, TSBP1, TUBA3C, URB1, ZMIZ2

Decreased expression (97):
- ARHGDIB (Rho GDP dissociation inhibitor beta)
- ARHGEF17 (Rho guanine nucleotide exchange factor 17)
- LYPD1 (LY6/PLAUR domain containing 1)
- GNG7 (G protein subunit gamma 7)
- C1orf56 (chromosome 1 open reading frame 56)
- ANKFY1 (ankyrin repeat and FYVE domain containing 1)
- ZNF230 (zinc finger protein 230)
- NSUN6 (NOP2/Sun RNA methyltransferase 6)
- DLK2 (delta like non-canonical Notch ligand 2)
- RND1 (Rho family GTPase 1)
- KIT (KIT proto-oncogene, receptor tyrosine kinase)
- SLC3A1 (solute carrier family 3 member 1)
- GTF2I (general transcription factor IIi)
- SCD5 (stearoyl-CoA desaturase 5)
- DUSP13B (dual specificity phosphatase 13B)
- CBL (Cbl proto-oncogene)
- FBXL7 (F-box and leucine rich repeat protein 7)
- CENPO (centromere protein O)
- KCNK2 (potassium two pore domain channel subfamily K member 2)
- GRPR (gastrin releasing peptide receptor)
- AKT2 (AKT serine/threonine kinase 2)
- PLPP2 (phospholipid phosphatase 2)
- EXOC5 (exocyst complex component 5)
- ADGRG2 (adhesion G protein-coupled receptor G2)
- KITLG (KIT ligand)
- CXADR (CXADR cell adhesion molecule)
- VN1R1 (vomeronasal 1 receptor 1)
- NPR3 (natriuretic peptide receptor 3)
- STAB2 (stabilin 2)
- CD8A (CD8 subunit alpha)
- VPS37A (VPS37A subunit of ESCRT-I)
- CGA (glycoprotein hormones, alpha polypeptide)
- KRT83 (keratin 83)
- MINAR1 (membrane integral NOTCH2 associated receptor 1)
- SGK2 (serum/glucocorticoid regulated kinase 2)
- RPL10L (ribosomal protein L10 like)
- MTCP1 (mature T cell proliferation 1)
- GNA14 (G protein subunit alpha 14)
- SPINK5 (serine peptidase inhibitor Kazal type 5)
- TRPC5 (transient receptor potential cation channel subfamily C member 5)
- RAB3D (RAB3D, member RAS oncogene family)
- MADCAM1 (mucosal vascular addressin cell adhesion molecule 1)
- CACNA2D2 (calcium voltage-gated channel auxiliary subunit alpha2delta 2)
- AMPD1 (adenosine monophosphate deaminase 1)
- R3HCC1L (R3H domain and coiled-coil containing 1 like)
- KCTD20 (potassium channel tetramerization domain containing 20)
- FOXI1 (forkhead box I1)
- ZSWIM1 (zinc finger SWIM-type containing 1)
- ARRB1 (arrestin beta 1)
- NIPAL2 (NIPA like domain containing 2)
- ITIH2 (inter-alpha-trypsin inhibitor heavy chain 2)
- MDM4 (MDM4 regulator of p53)
- CES3 (carboxylesterase 3)
- MVP (major vault protein)
- ADAM15 (ADAM metallopeptidase domain 15)
- COPZ2 (coat protein complex I subunit zeta 2)
- PDPR (pyruvate dehydrogenase phosphatase regulatory subunit)
- LATS1 (large tumor suppressor kinase 1)
- MAST3 (microtubule associated serine/threonine kinase 3)
- LZTS3 (leucine zipper tumor suppressor family member 3)
- CHM (CHM Rab escort protein)
- SENP2 (SUMO specific peptidase 2)
- SNCAIP (synuclein alpha interacting protein)
- SLC43A1 (solute carrier family 43 member 1)
- FAM76A (family with sequence similarity 76 member A)
- KCNIP1 (potassium voltage-gated channel interacting protein 1)
- BLNK (B cell linker)
- RCAN3 (regulator of calcineurin 3)
- DNM3 (dynamin 3)
- SCYL2 (SCY1 like pseudokinase 2)
- WDR33 (WD repeat domain 33)
- CRIP1 (cysteine rich protein 1)
- SIRAL2 (SIR2 antiphage like 2)
- DCAF4 (DDB1 and CUL4 associated factor 4)
- SP1 (Sp1 transcription factor)
- UCHL1 (ubiquitin C-terminal hydrolase L1)
- LIN7A (lin-7 cell polarity scaffold A)
- ULBP2 (UL16 binding protein 2)
- TFF2 (trefoil factor 2)
- MBTPS2 (membrane bound transcription factor peptidase, site 2)
- GK3 (glycerol kinase 3)
- AP1S1 (adaptor related protein complex 1 subunit sigma 1)
- TMEM121 (transmembrane protein 121)
- HLA-J (major histocompatibility complex, class I, J (pseudogene))
- CPB2 (carboxypeptidase B2)
- C11orf21 (chromosome 11 open reading frame 21)
- GNA13 (G protein subunit alpha 13)
- SYTL2 (synaptotagmin like 2)
- SERPINF1 (serpin family F member 1)
- HDAC11 (histone deacetylase 11)
- MOCS3 (molybdenum cofactor synthesis 3)
- EPHX2 (epoxide hydrolase 2)
- S100A2 (S100 calcium binding protein A2)
- GATA4 (GATA binding protein 4)
- RHBG (Rh family B glycoprotein)
- EFNA3 (ephrin A3)
- CWF19L1 (CWF19 like cell cycle control factor 1)

Set: carteolol-4176
